Organism: Homo sapiens
Source: Harmonizome dataset Tahoe Therapeutics Tahoe 100M Perturbation Atlas
Set type: drug perturbation
Association: gene-drug perturbation associations by differential expression of gene following drug perturbation
Measurement: gene expression by RNA-seq

Increased expression (100):
NUP58, BIRC3, ITCH, PNISR, CHD1, WAC, NAP1L1, HILPDA, KIF5B, TNIP1, ISG15, TNPO1, APLP2, MAP4K5, KMT2E, HSP90AA1, FNDC3A, MIS18BP1, MAP3K2, TAF1D, SREK1, HLA-A, TENT2, MARK3, CTNNB1,
ERBIN, GLCCI1, SNX14, DCAF7, CEP350, SMC4, TXNRD1, RB1, STARD4, PPIG, SEPTIN2, TOP1, SEPTIN7, MATR3, TOP2A, CEP170, MT2A, TAB2, SLC2A3, TNRC6A, G3BP2, LARP4, GIGYF2, HIVEP2, SET,
WDR43, RSL24D1, CENPF, NOP58, NUP153, TM9SF2, RAB6A, RAD18, KTN1, B2M, CELF1, HSPH1, USP37, HSP90B1, WNK1, GOLGA2, TAF15, S100A9, DDX46, CBFA2T2, TPST1, ARIH1, ELF2, CTNNA1, CUL3,
MCTP1, ZNF148, NIPBL, ANLN, SRPK1, PHIP, SLC35F5, AHCTF1, ZBTB35, SPAG9, LRRC49, SEC24A, VMP1, ANXA5, ZNF638, RNF149, INSIG2, ARHGAP26, RPL35A, PIK3CA, NAMPT, SGO2, RPL28, KIF18A, TRA2A

Decreased expression (100):
GAPDH, FNDC3B, PHLDB2, OSMR, VCL, IMMP2L, PITPNC1, IGFBP3, CD44, FMN1, ACTG1, SAMD4A, ABL2, DPYD, NALCN, ANXA2, ZBTB20, TMSB10, ATM, ERC2, FLNB, BASP1, SRGAP1, SVIL, PBX3,
NDRG1, AHNAK, MAP3K20, SLC38A2, PAN3, TGFBR2, DST, MBNL1, ARID1B, DNER, RAB7A, LPP, PPFIBP1, DLG1, MAPKAP1, ETS1, CRIM1, IL1RAP, LATS2, THSD4, TCF12, CMSS1, ABL1, CTNND1, ELL2,
MPRIP, NR4A3, EIF5B, FERMT2, AKAP12, RABGAP1L, CAP1, EFNA5, NKTR, PCNX4, NUFIP2, ZBTB38, SLC35F3, HELZ, SDCCAG8, TBC1D8, CEP135, RNF213, HMGA2, BCAR3, MKLN1, ANKRD28, ANKRD11, CAMKMT, FARS2,
TPM4, DYRK1A, WWOX, SLC36A4, CBX3, DYNC2H1, BTG1, EPAS1, ATF7IP, DIP2B, SERPINE2, EXT1, TANC2, GPC6, RAB31, MSRB3, CAPZB, CCDC91, DYNC1H1, HSP90AB1, EVI5, DIS3, STXBP5, EGFR, LOC112694756

Set: Voriconazole_SW 1271
Voriconazole perturbation in SW 1271 cell line (Tahoe Therapeutics)
